LJP006 SKBR3 3H-torin-1-3.33
Homo sapiens, Enrichr library LINCS L1000 Chem Pert

Set type: genes differentially expressed after treatment with a drug or compound
Resource: https://clue.io/

Up-regulated or higher (67):
NRIP1 AFF1 QPRT TUFT1 SCNN1A CCNG2 CPM GRAMD1C CDKN1B TBC1D4 RCAN1 TOP2A MAGEA12 CRYBG1 VCAN VAV3 RORA PDK4 KIF20A EDN1 DCLK1 TOM1L1 FOXO3 NEDD9 BAMBI
APOBEC3B TSC22D3 RETREG1 SLC35A3 CTH CLDN4 PRAME ANXA6 MYC HOXC6 F2RL1 HMGB2 MAGEA3 MAGEA6 FXYD2 UGCG WASHC4 GARRE1 TXNIP SCGB2A2 BASP1 KLF6 TNIP1 MYO6 NBR1
CLCN3 GREM1 FAM13A MBNL2 RHOB ARID5B TBC1D9 RGS1 CCN2 RBM3 EAPP GPRC5A CHL1 TNFSF10 SYT1 RBM47 CRIP1

Down-regulated or lower (54):
A2M, ADIRF, AKR1C1, AKR1C2, AKR1C3, CACNA2D2, CD14, CDC25A, CEACAM1, CLU, COL4A2, COL4A5, COL4A6, CPE, CSTA, CX3CR1, CXCL10, EDNRA, EPHA3, F3, GABRE, GABRP, GJA1, GNAS, GPC3,
HBB, HSPA1A, HSPH1, ID1, IDO1, JAG1, KRT5, KRT6B, OLFM4, PCP4, PEA15, PFN2, PMP22, PPP1R3C, QKI, SATB1, SDC2, SERPINA1, SERPINB5, SFN, SFTPB, SNAI2, SPINK2, SPP1, TCEAL9,
TF, TIMP1, TLR4, WT1
